Gene list: GSE149880 2 V 1 TAMOXIFEN MOUSE
Species: Mus musculus
Database: Enrichr library RummaGEO DrugPerturbations 2025
Study: GSE149880
Set type: genes differentially expressed after treatment with a drug or compound
Resource: https://rummageo.com/

Up-regulated or higher (1260):
Map1lc3b Ddx27 B3gnt7 Cd44 Cers6 Il13ra2 Ttc39a Aimp1 Slc39a14 Rps2 Fancd2 Traf1 Jag1 Odc1 Galnt6 Pola1 Erh Mrpl43 Syngr2 Ruvbl1 Kif3b Atp5pb Ipo5 Atr Apex1
Ptges Dars1 Rnf19b Shq1 Ampd3 Shb HLA-DMB S100a8 Pfkp Csf3 Fen1 Mmadhc Ppp5c Mrps27 Mrpl52 Mydgf Ap2s1 Fbxl14 Irf1 Nfkbib Pa2g4 Thy1 Foxm1 Rbm3 Tapbp
Ndufa10 Slc16a6 Anxa2 Lbp Ube2n Exosc1 Mastl Kif22 Spc24 Suclg2 Mrpl17 Rgs16 Rad51 Acat1 Degs1 Lcp1 Knop1 Stil Csf1 Mcl1 Ackr3 Ntrk1 Cnbp H2ax Ctbp2
Ptcd3 Bag1 Cenpn Wdr75 Cntfr Impdh2 Mvp Elavl1 Mars2 Timm44 Itga6 Ifngr1 Eif3i Eva1c Mrpl45 Tyms Eif2s1 Mrpl22 Fignl1 Eif2s2 Rpf1 Elp5 Slc66a2 Srsf3 Sf3b3
Prkab1 Rgs12 Cenpu Mrpl20 Ndc1 Pinx1 a Tma16 Shmt1 Dstn Sh3bp2 Chaf1a H2az1 Itpa Bub1b Ccnb1 Nme4 Gins1 Rpl36al Ptprz1 Srsf9 Mcm6 Hnrnpll Ap1m2 Slc39a12
Cxcl16 Riok1 Prr11 Ecscr Kcns3 Nsmce1 Pum3 Mms22l Slc10a6 Mcm3 Tent5a Plvap Mall Parpbp Polr3c Lmnb1 Cwc15 Ddx21 Nsd2 Psrc1 Ncapg2 Stt3b Nmi Tomm40 Cct7
Myc Arpc3 Cwh43 Smyd5 Gart Nudt5 Kntc1 Bmal2 Tfdp1 Zcchc17 Adpgk Tbk1 Prdx4 Topbp1 Snrpd2 Prmt3 Adamts8 Atpaf2 Twnk Hspa4 Thbd Urb1 Mfsd1 Vapa Hbs1l
Epsti1 Lrrc1 Las1l Gfra1 Lrtm2 Slc5a8 Arpc2 Irak3 Aprt Cdcp1 Cep192 Adam8 Parp14 Ccl17 Anapc15 Mrps18b Rcl1 Wdr55 Il4ra Ankrd49 Xdh Sae1 Cct4 Cenpe Stx11
Cpne2 Bid Smim30 Pcna Clca1 Tpx2 Arpc1b Plk2 Hnrnpc Taf4b Xtbd1 Nono Eeig1 Psmd7 Zmynd15 Mrpl13 Dazap1 Hspa14 Ahsa1 Adsl Noa1 Rpl41 Cfp Dnah10 Rsl24d1
Kif18b Ammecr1 Bzw2 Ngdn Cd24a Utp14a Mthfd2 Utp20 Mybl2 Rel Plbd1 Nop16 Osmr Uqcr10 Sec11a Fkbp5 Parp8 Mrpl40 Nup85 Ticrr Epb41 Rpa2 Polr1b Tbcb Ackr5 Rpl10
Dennd11 Dcstamp KIF4A Polr2j Capg Cd52 Eif4ebp1 Dtymk Ralbp1 Nol11 Lsg1 Cenpm Skp1 Abracl Hgh1 Cycs Atp5mc3 Rbm17 B4galt1 Dtx3l Psors1c2 Thumpd1 Cdca7l Fetub Tk1
Ccl2 Ndufb5 Tex30 Sf3a3 Nelfe H3-3B Trim11 Pabpc1 Rad51ap1 Rwdd4a Tnfrsf21 Hmmr Ssu72 Msh6 Grpr Syt6 Tyro3 Ikbke Hint1 Denr Wdr18 Clspn Nsun5 Junb Rab5c
Yeats4 Glt1d1 Csf2rb Taf1d Mettl13 Gadd45g Lgals9 Ca12 Rabif Cdhr1 Micos10 Gspt1 Slc40a1 Ralgds Kif23 Cxcr2 Npm1 Bloc1s2 Hmgn2 Ndufb6 Brca2 Ect2 Ptp4a2 Cdc123 Ppp4c
Bst1 Sec61g Exosc2 Krt16 Prdx3 Kti12 Slc25a5 Med10 Azin1 Letm1 Ung Nek6 Hspbp1 Isg20l2 Birc2 Dennd2b Memo1 Socs3 Ncaph Nucks1 Hnrnpm Polr1e Rac1 Snrpc Shcbp1
Haus4 Acadl Impa2 Asns Exosc8 Cdca8 Atp6v1g1 Ttf2 Mrpl41 Cdca3 Glipr2 Mrpl12 Efemp1 Pbx1 Cpox Pgam5 Traip Ccl22 Rnf4 Smyd2 Ggt5 Rap1b Clec5a Agfg1 Chid1
Psma4 Med8 Psma6 Adamts5 Ibtk Rpl27 Nudc Ddx20 Pon2 Arhgdib Cox5b Steap4 S100a9 Fbh1 Nfkbia Tacc3 Kmo Clec2l Actr2 Psma1 Slc1a1 Btg2 Txn1 Pttg1 Ccnb2
Snx6 Crispld2 Prps1 Rrm2 Cxadr Id1 Tomm22 Llph Gcnt2 Cdh3 Cpne8 Bub1 Sltm Mrpl15 Marcks Dbf4 Gck Ly75 Mafb Il17re Iars1 Nop56 Tnf C1qbp Riok3
Rab15 Pmf1 Ier3 Csnk1a1 Cenpa Plgrkt Mrpl30 Atad2 Snx12 Eef1akmt1 Rab38 Bcl2l15 Cct3 Ptpn12 Ppm1g Atp5me Wdr83os Mrps26 Wrnip1 Nmd3 Top2a Emg1 Cyp1b1 Btf3 Cd80
Naa10 Cox7b Cyp7b1 Tagln2 Ndufb8 Ndufa1 Stambpl1 Trex1 Cip2a Orai2 Qars1 Kif14 Aen Wdr43 Ltv1 Ms4a4a Nras Lcn2 Rab5if Sephs2 Mrpl35 Pdpn Tmem128 Nuf2 Ciao2a
Lyve1 Cyrib Atp1b3 Elf3 Nufip1 Lbr Ubash3b Arl4d Bcar3 Ywhae Slc5a1 Dusp6 Plekhb2 Spcs1 Fubp3 Ccl20 Fanci Lgals7 Med17 Usp14 Fgg Phb2 Rpl7a Drg2 Mcm5
Abcg4 Kif15 Atp5po Dclre1b Sod2 Msr1 Il1r1 Naa20 Ier2 Tsfm Selp Cdc20 Rrp15 Rpp40 Sele Cacna2d4 Abcc3 Tpm3 Nup43 Eif6 Necap1 Gch1 Slc25a3 Ybx1 Ndufb10
Set Ddx39a Rfc2 Dck Eif2b1 Serbp1 Ssrp1 Pecam1 Parp12 Gda Blm Rsl1d1 Deptor Fbl Ddx18 Map3k6 Smu1 Eme1 Ckap2l Alg8 Kcnh1 Wdr77 Txndc12 Eif4a1 Casp3
Cct8 Pop5 Il17c Wdr82 Hspe1 Rnaseh2b Ctps1 Ppef2 Ankk1 Dync2i2 Cct5 Cxcl12 Spdl1 fh Mphosph6 Rfc3 Moxd1 Ssbp4 Stom Hnrnpa0 Shf Hddc2 Senp2 Casp6 Smc2
Rbbp7 Brip1 Malt1 Tmpo Bak1 Tmco4 Pnp Ptges3 Usp1 Cdkn2d Slc35f2 Iqgap3 Srm Eif4a3 Il13ra1 Psmc1 Ackr1 Tnip1 Polr1c Kif20a Psmd6 Lacc1 Pik3r5 Ewsr1 Ids
Slc29a2 Esd Spink4 Psme1 Xrn2 Dsg3 Ifi35 Alox5ap Mrps2 Rabggtb Ppp4r1 Usp3 Dnajc9 Ndufc2 Cit Sec61b Nhp2 Metap1 Dcaf13 Gemin6 Ddx1 Isg15 Incenp Cox7a2 Ilf2
Cops5 Phf5a Map4k1 Itpr2 Wdr36 Dapp1 Hsd11b1 Pno1 Mapk11 Hnrnpa1 Skp2 Ash2l Nmt1 Snrpf Kcmf1 Coxfa4 Irf9 Nubp1 Gnl3 Ptgdr Lrrc4 Gng5 Vav3 Nol9 Cdca5
Mrpl19 Nap1l1 Rcc2 Uqcrc2 Supv3l1 Map3k14 Tpd52l2 Pfn1 Hnrnpf Nfkb2 Brca1 Ifrd2 Tnfaip3 Utp18 Kpna2 Zfp593 Micall2 Ankfy1 Gmps Cd40 Anp32b Mrps22 Osbpl7 Pwp1 Snrpa1
Cep55 Rad54l Ube3d Atp1a1 Cox18 Cox11 Mx1 Yars2 Mettl1 Gml Cdca4 Prr13 Hat1 Psma7 Cdv3 Cmss1 Nup37 Sgo1 Rbbp4 Cebpd Ruvbl2 Plet1 Bard1 Knstrn Gpr15lg
Mff Macir Tnfsf15 Sub1 Cenph Psmb8 Mrpl18 Psmb10 Rtcb Gtse1 Actl6a Herc4 Bcl3 Ogfr Alox8 Parp9 Tubb4a Relb G3bp1 Msh2 Gpx1 Mrps12 Rbm8a Myo1g Ltb4r1
Arln Pes1 Chi3l1 Lrrc8d Kctd1 Hmbs Ranbp1 Suv39h1 Abhd11 Lsm2 Chchd2 Slc7a11 Nop14 Oxsr1 Tmem176a Pdia6 Cenpq Ciapin1 Pxdc1 Grpel1 Snx5 Ncapd3 Prpf31 Zkscan6 Lsm5
Nob1 Ubr7 Cyb561 Uchl5 Mmp12 Pbk Mfhas1 Egln1 Smpdl3a Strap Mrpl39 Spib Folr2 Polr2f Dok2 Mbd2 Nr4a3 Ska3 Cdk4 Hdac1 Ppp1r7 Psma2 Sdf2l1 Dyrk3 Zwilch
Timeless Ncapd2 Rin1 Arpin Fastkd2 Rnasel Api5 Ccr7 Map2k1 Capn10 Irx3 Mcm7 Ftsj3 Slc39a8 Lsm4 Fpr2 Mcoln2 Pfdn4 Srp9 Tma7 Slc4a8 Nek2 Nup205 Isca1 Stx12
Trip13 Cebpb Dctd Dna2 Dusp7 Jpt2 Atp5pf Il23r Orc1 Uhrf1 Chmp4b Lrpprc Bora Eef1g Slc16a14 B3gnt3 Cdt1 Nudt19 Spi1 Fanca Scimp Tspan4 Ppan Aurkb Macroh2a1
Csf2 Adam10 Mcm2 Sema4c Rab11a Ece1 Ccsap Eef1e1 Rnf213 Ppia Smad1 Cnot9 Bud31 Atp5mj Slc27a3 Psma5 Ppargc1b Dram1 Tgfbrap1 Susd6 Mcph1 Mb21d2 Pdia3 Smndc1 Cacybp
Csrp2 Dlgap5 Asf1b Tnfrsf1a Fscn1 Rab31 Nasp Ostn Caprin1 Hmgn1 Snf8 Ccne1 Nfkbie Dis3 Noc4l Brix1 Rnps1 Sec14l2 Il17ra Polq Tnfaip6 Lyset Nfkb1 Rpf2 Aggf1
Knl1 Fkbp1a Ptpmt1 Cep128 Capn2 Mrps14 Cks1b Tmem176b Depdc1a Hells Hprt1 Tbc1d2 Slc5a9 Tomm5 Nudcd2 Erap1 Sms Cox6a1 B3galt6 Idh3b Litaf Myl12b Tmem168 Pkp4 Sh3bgrl3
Prim2 Nfasc Ccl5 Nfkbid Ifngr2 Lsm6 Myd88 Tcp1 Poc1a Tcaf2 Ext1 Flvcr1 Hmgb2 Socs1 Mcm10 Galk2 Sting1 Arf6 Snrpd3 Plk1 Hnrnpd Snrpg Hnrnpab Ptcd2 Cfl1
Atp12a Mgat5b Zc3h12a Pop7 Kif2c Naa25 Rnf31 Rnpep Aatf Ctsz Selenoh U2af1 Rnf122 Alyref Sapcd2 Uba2 Cyba Lsm12 Gar1 Fst Mki67 Taf5 Ndufa12 E2f4 Tomm6
Panx1 Hspd1 Xrcc6 Hrob Cpsf2 Hr Hadhb Hsp90ab1 Polr1d Adcy4 Emc6 Ccna2 Il2rg APOBEC3H Plpbp Map3k5 Ehf Cd302 Slamf1 Cth Milr1 Mad2l1 Ahsg Zfand5 Nod2
Rnf141 Zfp36 Nifk Wdhd1 Cbr3 Nap1l4 Nup88 Mrto4 Lig1 Exo1 Cks2 Ercc6l Snu13 Tpk1 Shtn1 Cfb Smox Gmnn Tsnax Casp7 Cdk6 Rrs1 Spag5 Il6 Clic1 Psme2
P2rx5 Aif1 Ptgir Chaf1b Mtx2 Ifih1 Cdkn3 Hp Haspin Eif3g Nop9 Rpp25 Skap2 Pomp Ahcy E2f8 Ebna1bp2 Stat3 Casp8 Ska1 Zc3h12c Endou Scfd2 Cox10 Prmt1
Eif4g2 Rab32 Fth1 Ksr1 Icam1 Hcar2 Arhgap11a Dcun1d5 Dnajc2 Krt222 Arpc5 Gadd45gip1 Trmt6 Cdca2 Chit1 Farsb Mrps35 Mcm4 Cox6b1 Tnfaip8l1 Eif3l Psmd12 Syce2 Ifnar2 Rnaseh2a
Trim25 Cgas Ube2d2a Diaph3 Grpel2 Zfp217 Mrpl3 Enoph1 Tgm6 Etf1 Kars1 Cxcl14 Krit1 Cenpw Dtl Slc25a48 Tnfaip2 Nip7 Clta Ak6 Prc1 Cct6a Ftsj1 Ddx52 Lamtor3
Ppil1 Atg16l1 Tmem125 Fastkd3 Cdk1 Smpdl3b Commd2 Ndufaf4 Pex26 Lsm7 Gfer Baz1a Mab21l3 Hnrnpk Ubd Pak1ip1 Avpi1 Mrpl33 Togaram2 Eri1 Ube2j2 Npepps Ube2s Wdr12 Metap2
Lyar Ddx24 Snrpd1 Npm3 Phgdh Noc3l Grip2 Bcl10 Ppp1r8 Fgfbp1 Bub3 Egfr Timm10 Wdr91 Ckap2 Pdzk1ip1 Dkc1 Ywhah Slc7a5 Ssr4 Mak16 Timm50 Hspa8 Slco3a1 Mcub
Snrpe Rexo2 Zmynd19 Psmb9 Atp5f1b C1qb Srms Masp1 Prdx1 Itgax Cinp Ngf Prss53 Cfap298 Stoml2 Racgap1 Mrpl36 Rfc4 Fam3c Cox5a Tamm41 Pop4 Ltb4r2 Tsku Nom1
Glrx3 Tcerg1 Plau Gpatch4 Xrcc5 Nfkbiz Itprid1 Flt1 Kif11 Mtfr2 Fabp6 Uqcrq Stat2 Rbl1 Rrm1 Acot7 Zpr1 Pabpc4 Mrps17 Dync1li1 Tbccd1 Mrpl21 Uqcrfs1 Eef1d Vdac2
Trim8 Dlst Sbno2 Ncapg Tnip3 Arl15 Galnt3 Sfxn1 Depdc1b Plk4 Nolc1 Vma22 Dsn1 Maff F11r Traf3ip2 Slpi Snx11 Suv39h2 Ltbr Il6st Gtpbp4 Nop58 Limk2 Pals2
Fat2 Mmp25 Ppih Fam241a Vrk1 Hspa9 Psmd10 Dhrs13 Cct2 Rassf1 Txndc9 Pde12 Bud23 Mto1 Fam98b Tomm70a Nanos1 Ube2c Cib1 Batf Rlim Kri1 Epb41l3 Ctu2 Birc5
Gpr35 Atp6v1c1 Aurka Sdhd Bnc1 Adm Cish Adora2b Nucleolin Mrps10 Pclaf Il36g Nup107 Mrpl51 Rcc1 Rapgef5 Pglyrp4 Igsf3 Eif2ak1 Mix23 EIF2S3 Exosc9 Ccl19 Thg1l Pdcd6
Melk Banf1 Timm8b Lrg1 Pglyrp1 Snx2 Mtnr1b Il15ra

Down-regulated or lower (972):
Per3, Ccdc136, Fam117a, Thbs2, Ppl, Ca6, Rora, Gja3, Igf1, Phldb1, ZNF707, Sertad2, Ccnd2, Fkbp9, Scara5, Esyt3, Lctl, Pth1r, Epb41l4b, Islr2, Phf1, Ppp2r2c, Aif1l, Rtl6, Ppp1r13b,
Ehhadh, Tmem229a, Slc6a4, Glt8d2, Abcc9, Nynrin, Krt15, Kcnj8, Tns3, Gask1b, Tspan13, Nlrp10, Fat1, Aco1, Mpp2, Pla2g4a, Pdzd4, Klhl31, Cnst, Nrg2, Arhgef19, Tafa5, Chd3, Slc2a13, Micu1,
Loxl4, Pmel, Cacnb1, Pitpnm2, Pou6f1, Rab40b, Dpy19l3, Sh3d19, Oaz2, Mxra8, Ccdc8, Tyrp1, Tmod3, Pdgfrl, Krt8, Dkkl1, Cbx6, Agfg2, Arhgef12, Grem1, F2r, Matn4, Rab5b, Abi3bp, Map2,
Ranbp10, Zfp462, Kctd12, Fam20a, Add3, Arhgef17, Clec3a, Lmod3, Efhd1, Syngr1, Ank, Spats2l, Col4a3, Nos1, Enpp1, Atp10b, Rusc2, Trp53i13, Myom3, Dnm1, Tmem119, Sntb1, Mboat2, Crat, Sema3d,
Rasgrp3, Scgb1a1, Kif13a, P4ha2, Dnajb4, Dct, Angptl1, Ccnd1, Palm, L1cam, Podn, Dok4, Farp1, Dusp10, Tmem43, Apcdd1, R3hdm2, Cdkn1c, Cyp2s1, Sfrp2, Tpst1, Spon2, Neo1, Grep1, Itga2,
Tmem184b, Abr, Bsdc1, Cspg4, Capn6, Edn2, Srgap2, Tns2, Gpat3, Zdhhc8, Scube3, Gpr153, Eps8l2, Sec14l5, Hlcs, Gpsm1, Cd109, Zfp467, Col1a2, Prokr1, Maged2, Pdgfb, Zfyve9, Lcat, Nsmf,
Adamts17, Axin2, Foxo6, Morn1, Lrp3, Lzts3, Camk2a, Epb41l1, Chst12, Angptl2, Dkk3, Abtb2, Glis2, Abca2, Ky, Dsg2, Peg10, Prepl, Lypd6, Otud1, Vipr1, Tcf7l1, Syne1, Ptpn14, Irs1,
Thrsp, Ca11, Maged1, Itih6, Tfap2b, Creb3l2, Ppp1r26, Svil, Gjb3, Gpm6a, Ecm1, Nmnat2, Fam168a, Gal3st1, Kcns1, Fzd8, Daam1, Scmh1, Mfap4, Cldn10, Fads2, Fkbp7, Kank4, Tgfb2, Myh4,
Adam22, Prrc1, Mesp2, Pls1, Stard13, Rassf8, Acsl6, Dpysl5, Sat2, Wbp2, Dusp15, Frmd7, Krt20, Chpf, Megf9, Acss2, Sh3gl2, Nova1, Col11a1, Tctn1, Smtn, Gli2, Rsad1, Serpina12, Evc,
Ciart, Plxdc1, Cacna1a, Gria3, Chst1, Abca5, Mycbp2, Ccdc3, Diras2, Tgfb1i1, Tspear, Pex3, Slc24a3, Ephx1, Gse1, Camsap3, Cldn23, Lnx1, Itpr1, Fndc1, Guca2a, Plin1, Cnnm4, Tsc22d1, Plpp1,
Myo6, Acer1, Tmem44, Sccpdh, Ttc38, Erln, Vmac, Dmpk, Adamts10, Lrrc20, Lmo7, Etnk2, Tle2, Col2a1, Pard3b, Adgrl1, Osbpl1a, Abca4, Serpinb7, Pkhd1l1, Adcy9, Aqp5, Nr1d2, Nrep, Col11a2,
Specc1l, Phyhip, Pdzrn3, Sbsn, Glb1l2, Bmp6, Rflna, Arhgef5, Zfand6, Nacc2, Zhx3, Mpz, Rarres1, Tom1l2, Ucn2, Lag3, St8sia5, Tmem132c, Syn3, Nt5c3, Anks6, Ptprm, S1pr5, Csdc2, Pik3r1,
Arhgef18, Eml1, Kank1, Rflnb, Bcl9l, Pik3r2, Srcin1, Prrx1, Ushbp1, Hacd2, Chadl, Coro2b, Tmem164, Xpnpep2, Chst2, Ngef, Vipr2, Oxtr, Tef, Agtr2, Col4a4, Ablim3, Fbxl7, Efnb1, Fat4,
Casq1, Mamstr, Nes, Kif1c, Pygb, Copz2, Tmcc3, Ntn3, Trim29, Tmem120b, Krt78, Ermp1, Sfxn3, Heph, Arhgef40, Gli1, Scube2, Ngfr, Psapl1, Tet1, Olfml1, Rasgrf1, Upk3b, Fhip2a, Cnmd,
Hspb3, Fam20c, Rassf3, Pgrmc2, Fstl4, Trpm1, Tnmd, Col9a1, Paqr8, Aagab, Far2, Cobl, Itprid2, Plpp7, Clec11a, Chd9, Igfbp5, Rspo3, App, ZNF25, Sox13, Fgfrl1, Sox10, Golgb1, Pitpnm3,
Frzb, Uggt2, St8sia2, Fhod3, Oca2, Slc46a1, Fasn, Daam2, Pttg1ip, Kif5a, Ccser1, Nrdc, Itpkb, Arsg, Mfng, Npnt, Tmem191, Pcyt1a, Emilin3, Acsl3, Col8a2, Fa2h, Faah, Mmp2, Hspb8, ZNF358,
Mamld1, Tnrc18, Cyp4v3, CYP2F1, Itga11, Rab11fip3, Rmnd5a, Vamp1, Astn2, Slc6a19, Zfp652, Klhl4, Ankrd40, Entrep1, Zfp503, Zfp385c, Zbtb47, Scrn1, S100a3, Entrep3, Zfp354c, Ttc9, Rcor2, Map1a, Axl,
Meltf, Cilp, Fam107b, Tm7sf3, Col1a1, Cavin1, Shisa7, Lpl, Snx33, Ncor2, Ncald, Slc71a2, Pir, Cnn3, Ctsf, Trim55, Tmem135, Rgs9bp, Numbl, Efnb3, Ikbip, Dcst2, Scn1b, Chrd, Tecpr1,
Edn3, Adamtsl5, Fsd2, Aplp2, Ntrk3, KIAA0408, Nfic, Ccdc80, Sypl2, Npbwr1, Tmem177, Rbp4, Tmem94, Slc40a1, Dlx3, Pmp22, Ripor3, Zc3hav1l, Angpt4, Zbtb4, Ago1, Evc2, Zfr2, Slc27a4, Ctnnbip1,
Exph5, Adamts14, Chst14, Pkd1, Plpp3, Map4, Slc6a2, Dbp, Lrp5, Lrrc17, Apoe, Plcxd1, Arpp21, G0s2, Xylt2, Ankrd24, Ano10, Echdc3, Chmp4c, Cry2, Frmd6, Cxxc5, Btc, Acan, Cdon,
Frem1, Bco1, Rnf227, Akap12, Zmynd11, Actc1, Kdm1b, Pla2r1, Ccdc102a, Col5a3, Gdf5, Lrig1, Sspn, Krt32, Elmod1, Zdhhc1, Mras, Enpep, Ahdc1, Gpt, Tob2, Rab11fip4, Gldc, Acacb, Wnt3a,
Ephb3, Nck2, Hspb1, Rasgrf2, Ckb, Slc48a1, Zfta, Phospho1, Slc38a3, Dipk2a, Tspan2, Atosa, Mospd2, Acsl1, Ltbp3, Pea15a, Prr12, Podxl2, Kcnb1, Ptn, Gabbr1, Ltbp4, Samd14, Ssc5d, Emid1,
Islr, Thra, Ptpn21, Pccb, Kif1b, Chst11, Clstn2, Cyp2w1, Nr1d1, Tecr, Acoxl, Lrrc75b, Ttyh2, Shisa2, Mdga1, Smim14, Rgs11, Cib2, Il18, Kcnj16, Lpin1, Elovl5, Gramd1c, Oser1, Cdh13,
Gpam, Fcho1, Agap1, Obsl1, Mxi1, Ptprs, Acvr1c, Wnk4, Anapc2, Tiam2, Arhgap32, Pde4a, Cd34, Slc16a7, Neu3, Zfp827, Pdzrn4, Inf2, Apbb1, Chrnb4, Atp1b2, Rom1, Cuedc1, Susd4, Trib2,
Mgat3, Evi5l, Kcng1, Rgs5, Large1, Nkd2, Bhlhe41, Rtn4rl1, Gnptab, Tox3, Gan, Fzd1, Ralgapa2, Shisa4, Ahnak2, ZNF395, Mrgprf, Tmem59l, Pfn2, Pcdh18, Adcy1, Col6a6, Mical1, Samd4, Ldah,
Ntn1, Eml6, Nfat5, Nmu, Vwa2, Fmo2, Col4a5, Lgr6, Rps6ka6, Ndrg3, Ppara, Cx3cl1, Pnma8b, Arhgap18, Grb14, Itm2a, Sema6c, Stx1b, Cers5, Cyp27a1, Sema3b, Alb, ZNF648, Slc28a1, Dlc1,
Col16a1, Mxra7, Bgn, Capn9, Sertad4, Fgf18, Fbxo2, Tuft1, Gng4, Cand2, Col7a1, Klc2, Srgap3, Ank1, Cacna1g, Ccdc149, Dhcr24, Ubl3, Aff3, Nfix, Nlgn3, Tenm4, Tlcd3b, Enpp5, Scube1,
Sparc, Mcu, Thrb, Tbc1d24, Pxdn, Itgb5, Plcxd2, Tbc1d16, Msx1, Cthrc1, Arhgap24, Nxph3, Fcsk, Pcp4l1, Calml3, Glce, Aspn, Fitm2, Radil, Mfap2, Plxna4, Myoz3, Pcsk6, H6pd, Arnt2,
Tril, Arsb, Slc35e3, Aoc3, Ift172, Marveld1, Ak1, Cubn, Slc2a10, Cys1, Tnik, Armcx3, Pgap4, Kcna6, Six5, Msi2, Pnkd, Prdm16, Tcaf1, Mycn, Camk1d, Nkd1, Kif21a, Plekhg5, Olfml2a,
Ttc8, Prrt1, Aqp2, Xkrx, Ski, Epn2, Ttc28, Sh3pxd2a, Mtss2, Tlcd1, Fap, Cdr2, Catip, Olfml2b, Slc22a17, Tmem109, Tnk2, Adgrl3, Col9a3, P3h2, Atp2a3, Krt77, Fbxl16, Ms4a10, Faim2,
Serpinf1, Prkag3, Kprp, Slc46a2, Armcx1, Agpat5, Shpk, Pdgfrb, Gdf10, Lamc3, Prr33, Aldh2, Rhob, Nt5e, Itpr3, Ero1b, Stim1, Fam114a1, Tlr5, Crlf3, Fkbp14, Klhl13, Wif1, Dap, Adgra3,
Pdlim4, Cercam, Eya2, Rnf43, Mafa, KIAA1755, Tfr2, Pparg, Timp2, Mapre3, Pgap1, Mrc2, Loricrin, Ppfibp2, Dnajb2, Pias3, Rgma, Cacng7, Col8a1, Mapk8ip1, Cgn, Hexb, Vasn, Cd248, Slc6a13,
Cplx2, Opcml, Gpr137b, Wwp2, P2ry4, Lamb3, Fzd2, Fam171b, Asb13, Pex11g, Slc44a2, Creb3l1, Dnaja4, Zscan2, Lamc1, Cd82, Fras1, D5Ertd579e, Sgsm2, Bnc2, Cpt1c, Unc5b, Acsf2, Vamp2, Prkca,
Ndn, Fmod, Dact3, Wbp1, Ppp2r3a, Boc, Slc8a3, Palm3, Hbp1, Reep5, Pxylp1, Nr3c1, Fut1, Atp8b2, Krt80, Sdk2, Sobp, Trpv4, Slitrk6, Wscd2, Rab30, Cds1, Plekha5, Rbfox2, Tob1,
Myorg, Col4a6, Sdc2, Txndc16, Hpse2, Cldn19, Cln8, Osbpl5, Insyn1, Csnk2a2, Lmo4, Natd1, Col27a1, Cab39l, Hsd17b14, Pink1, Krt23, Camkk1, Osbpl6, Tppp, Tanc2, Cbx2, Rlbp1, Dbn1, Tex2,
Fam20b, Prxl2a, Flg, Fgfr1, Smoc2, Rspo1, Col9a2, TP53BP2, Engase, Dyrk1b, Fhdc1, Frmpd1, Abhd8, Susd5, Alad, Usp54, Gria1, Myh10, Ucma, Dusp18, Mpzl1, Ano8, Arhgap28, Plxna2, Ecm2, Csnk1e,
Aatk, Igdcc4, D630045J12Rik, Flrt1, Mcur1, Map6, Kirrel3, Lpar2, Slc2a5, Sik3, Fat3, Cpz, Gpr157, Cbs, Sgtb, Cilp2, Phf20, Hunk, Tyr, Heyl, Mip, Plekhh2, Dgat2, Smim1, Mccc1,
Cd99l2, Timp3, Ttc3, Lca5, Add2, Appl2, St6gal1, C1qtnf3, Map1b, Lbh, Crip3, Xylt1, Trim32, Ppic, Pcdh7, Id4, 4833439L19Rik, Crlf1, Shroom3, Mfap3l, Kplce, Prrx2, Col5a1, Tspan18, Zfand3,
Adamtsl2, Mprip, Mef2a, Dagla, Atp2b4, Ldlrad3, Dlg4, Triobp, Grin2d, Irx4, Septin5, Ell3, Ddit4l, Lhpp, Atp9a, Ptgds, Tmem233, Dynll2, Ehd2, Crispld1
